# BRD-K84663394

Organism: Homo sapiens
Source: Harmonizome dataset LINCS L1000 CMAP Chemical Perturbation Consensus Signatures
Set type: small molecule perturbation
Association: gene-small molecule associations by differential expression of gene following small molecule perturbation
Measurement: gene expression by L1000 assay

Increased expression (226):
RPS3A, DNAAF11, SLC67A1-AS, AKR1C3, HTR2B, RPS21, RPP38, AKR1C1, SPEF1, WHRN, RNF115, PMAIP1, SPON1, ZBTB44, FKBP1B, MGAT3, C1QTNF3, SLC2A1, ZFTRAF1, PHF20L1, HOOK1, SPAG4, AOPEP, SQOR, LRRC42,
FAU, CAMK1D, DAPK1, RPS6, ZFYVE9, HOXC4, WDR73, RAPSN, TESC, STK25, CLDN3, PEAK1, NTSR2, ABHD11, NT5DC2, GNB5, KYAT3, AKR1C2, FRY, MYRF, PILRA, ATP7B, ALOXE3, SMNDC1, WNT4,
IRF5, SPAG8, PRELP, ATP10A, NPTN, RABL6, MOSPD3, RPS15A, CFAP69, RGS14, TUBA8, CD80, IL10RB, CEP170B, CHRNA2, FBXL12, EGFL6, TGIF2, RASSF7, THEM6, PTGER3, MYD88, SASH1, SERPINA1, RRAS2,
LSP1, VDAC1, NPR1, SLC24A3, DPEP3, DTYMK, CLMN, ZC2HC1A, WASF3, TRANK1, LILRB3, C1orf35, GSTP1, CASK, TRMO, SERTAD3, BICDL1, KLK8, NFE2, NUDT18, OSGIN1, VAPB, LINC01260, ELOVL1, NOS1AP,
ITPA, TPSG1, PRRG3, HOXC6, B4GALT2, VAV3, LILRA3, PPP2R2D, IKBKG, ATP5F1D, HOXD9, MZT2A, POU2F2, RPL13, MBD2, CUX1, RPS27A, EXD3, LAMP5, ZDHHC13, PHYHIP, CLDN9, MTHFS, GREB1L, TMEM94,
THAP3, INF2, TSNAXIP1, CORT, GJA8, GLI1, THTPA, KCNAB2, PLPPR2, EBNA1BP2, VCAN, ITPKA, HGD, MAMLD1, PDLIM2, ATP6V0B, SEMA4G, CBFA2T3, SLC66A3, ZNF185, CIC, SLC39A4, TRPV2, POF1B, RASSF9,
ATXN1, TPGS2, TSC22D4, RFX2, NR6A1, ARF5, PSPC1, TMPRSS5, ASF1B, UBOX5, ADAMTS13, AMBRA1, TOP6BL, ZNF217, BOLA1, GRINA, DOK4, PNMA8A, CYP4F12, GP1BA, KDELR1, RPL39L, ARIH1, H2AC25, SULT2B1,
CASP5, LSM4, CD14, NOP56, EVL, HRAS, ZNF16, FCER1A, POLM, RCBTB1, COX5A, PDE9A, CAB39L, SOS1, TUT1, TUBA4B, RPL22, KDM4B, VILL, KIR3DL3, CACNB3, SNAPC2, SETDB1, OR51E2, NDC1,
APEH, HNF1A, BECN1, ELOVL2, TESK2, STIMATE, MTF2, FXYD2, DOLPP1, RUNDC3A, CXCR1, SPP1, RAB32, ZNF133, PGAP4, FOXC1, NPY1R, POP7, ABRAXAS2, RPL29, ASIC2, PAX8, FOXJ1, INPP1, SIT1,
GFRA1

Decreased expression (321):
LGMN, GNAT3, ZKSCAN8, DCC, FGF14, HERC2P3, KRT38, OLFML3, TTC28, CMA1, KCNMA1, RARS2, ETNK2, SYNM, FERMT2, MAP1B, CRISP3, ZFP69B, GABRA3, PHOX2A, NOL10, MYEF2, GOT2, SCRN3, AFAP1,
NES, MMP8, MTMR8, SCARB2, RAB1B, GOSR2, SAGE1, KRTAP4-7, SLC16A2, PDE12, HRH4, LINC00588, H2BC5, RAP1A, CNPY3, TOX, ZNF695, SLC7A2, USH2A, HMGN2, CLEC3B, C1QB, EIF2B1, NACA2, ZNF214,
SEMG1, CRTAP, GPD2, HMGN5, CWC25, PPM1E, CRISP2, MYL6, BPI, MTHFD2L, SMG7-AS1, ZNF780B, CCDC181, RND3, SPATA6L, CEACAM8, SPICE1, UNC13B, TPST2, F8, TNFSF15, CEP97, MAGIX, IST1, NR2C2,
TAS2R8, ADAMTS20, MINAR1, HOXA2, EHHADH, TAF7L, CBLN1, GLP2R, CHMP7, CHML, ASB9, MSRA, KDM4D, SPO11, TRA2B, PURG, HCRT, UBR2, PDE1C, CCL23, ST3GAL1, ST8SIA5, ST8SIA3, LIMCH1, KRT12,
MAGEC3, PTP4A2, PRKN, TCN2, SEMG2, EGF, MBTPS1, SLC12A3, IFNA5, TIMP3, ME1, DIAPH3, DHFRP3, MYO9A, ITGA9, TLR6, GPR85, SYCE1L, TPM1, MSH4, RNASE3, KARS1, CNGA3, CD63, TRPC5,
NIN, IL6ST, TGFBR1, CYLC2, CREBL2, DCTN5, RNF17, C1orf21, DDX5, GNA11, SCGB2A2, ARMCX6, JPH2, GREM2, ZNF80, SMIM2, TRMT5, MTRF1L, SNU13, BPNT1, MEA1, KCNV2, PDE6C, TRIM3, ACTG2,
RASSF8, DDR2, TRIM23, DNAJC28, NMRK1, VPS50, P3H2, KCNG1, ZNF674, ARHGEF26, CACNA2D1, PGLYRP1, EPB41L5, LRAT, FBXO4, APP, NUP88, MYH15, OPN1SW, PMCHL1, FSCN3, PPEF1, MANEA, EMC1, COLGALT2,
GLRA3, NPVF, GIMAP5, PDE5A, RET, TULP2, THNSL2, DCAF16, SOCS6, CCDC82, ZRSR2, GTF2E2, XRCC6, CSF2, C1QTNF1, TNIP3, NAA11, TNNI3K, EN1, EFHD1, TBC1D19, NACA, ALDH6A1, OPCML, ZBTB6,
PCDHGA1, HNRNPA3P1, MORC1, LPAR2, TRHDE, RUNX2, KNL1, SPARCL1, FAM163A, IL11, TAS2R16, EPPIN, GNAT2, NAIP, DRC8, CTSG, GDAP1, GPR63, CROCCP3, TLL1, PAGE1, NMU, AFF3, TMPRSS15, DIS3,
NEK1, NMBR, ZNF287, BMP8B, NLGN1, SOX5, CHM, TAF13, PGAP3, CYP2C19, MAN1C1, PPT1, LRRC8B, S100A7, ZNF81, NABP1, RPL6, CFAP68, SOD2, ARSB, SLC25A31, CLTCL1, SPRYD7, NPTX1, FGF12,
HS3ST3B1, B3GALT2, AZGP1P1, B3GAT1, GPR75, FOXF2, ARL15, P2RY13, CSN3, AGRP, LASP1, SUN2, TRMT44, RAD21L1, CPM, ADAT1, CLCA3P, MCF2L2, CNGA1, SEMA3E, CHRNB4, SMARCA1, HSP90B1, SLCO2B1, LPAR4,
MOG, ASTN1, NME8, TFAP2B, PHF14, PDE2A, ZNF407, NALF1, ABCA8, KERA, CYP2B6, KCNB2, CYP3A43, SPACA1, STK39, ADCY3, CRCP, POU2F3, ARHGAP28, ACKR1, COL4A1, GNGT1, FAM184A, DERL2, ART3,
MYBPC2, TPCN1, UFC1, PIP, NAV2, SLITRK3, LRRC31, SNHG3, TPTE, DHX15, LRIT1, THAP9, GRK4, RNPS1, FEZF2, POU1F1, CYP4A11, UBA5, CARD9, GCM2, MAB21L1
